# Ferulic acid GSE23610 mcf7:465

Organism: Homo sapiens
Source: Enrichr library MCF7 Perturbations from GEO
Set type: genes differentially expressed in MCF7 cells after a perturbation
Resource: http://www.ncbi.nlm.nih.gov/geo/

Up-regulated or higher (322):
LAMTOR4, GARS1, ATP5F1B, SMS, ZNG1F, RUMY4, CIRBP, MZT2A, GPD1L, LOC100506847, PSME2, CTSL, MYO6, SNRPG, IFITM1, MAD2L1, UBE2C, SPINT2, HNRNPA2B1, FUS, CLDN7, FBXO45, NUP107, MT1HL1, PRPF6,
HMGB2, GRB14, TMEM14B, RAD51C, GGCT, AGR3, VMP1, CDC37, HMGB3, AGR2, RPL9, CCT7, CCT2, MRFAP1, PRC1, TMEM9, MT-CO1, ZMAT2, LPCAT1, SUMO3, FTL, DDB2, DUT, ENO1, RPS21,
PSMD2, SNRNP25, SUPT16H, BOLA2, HNRNPF, ATIC, SETP4, ILF2, CHCHD2, RPL32, PSMD10, CA2, RCC2, RPL36, POLR2G, SQOR, LAMTOR1, SEC61G, MLEC, RPS16, SNRPB, NME1, PTMAP5, CCNB1, AMIGO2,
NELFCD, H2AJ, HSP90AB1, MCM3, DDX24, HNRNPA3, PSMD4, GAPDH, TUBA1C, DNMT1, NAA38, CDK5RAP3, LTAP1, ZWINT, STT3A, HEXB, XBP1, PSMA7, GINS1, MTIF2, COXFA4, CERS2, RBX1, RPS26, PSMC2,
IFI30, HNRNPUL2-BSCL2, NUSAP1, CCND1, RPS3, RAN, RPS9, RPLP2, HMGN2, SPCS2P4, PRR11, NUCKS1, HMCN1, TMEM150C, ARPC1A, FEN1, HSPD1, ALYREF, RMI2, SF3B5, MRPS23, EFNA1, NME1-NME2, H3-3B, NDUFS3,
RPS2, RPS15, EIF3D, BRIP1, HEATR6, RPL8, SMARCD2, UBE2T, SCRN1, CENPW, TRIM25, YBX1, EPRS1, DAP3, RPS25, SCUBE2, ADIPOR2, RLN2, GLO1, NCAPG2, HMGB1, TCF25, NET1, H2AZ1, ATP5F1A,
RPSA, C6orf62, PLK2, UBL5, PAPSS2, DDOST, B2M, FBL, ZNF367, ZNG1A, PTTG1, RPS18, MT2A, SLC6A14, NPC2, C17orf58, CDK4, ELF1, ANP32B, PSMB4, TRMT112, RRM2, DYNLT1, UGCG, MREG,
H4C3, COX7B, PSMC3, THOC3, RPL36A, MGME1, LINC00052, RPS6KB1, POLR2J, UHRF1, RNASEH2A, SNHG1, CORO1C, TMEM183BP, TUBB4B, NOP53, H2AC19, TRIM33, FUCA2, ZFAS1, UQCRFS1, BCAP31, LUC7L3, CLIC1, NDUFS2,
IRF9, IFITM2, CABLES2, LRRC47, NGRN, CHMP2A, SLC25A6, OXA1L, VDAC1, MIF, TYMS, GFRA1, RPS19, PPP1CA, PSMA4, PTMA, DCAF6, BLVRB, ADAR, H2BC12L, TOP1, FBP1, LAMP1, KIAA1191, CDC20,
HSPA1B, CYC1, ATP6V1F, NDUFAB1, SULF2, HDAC1, ACTB, NFKBIA, ID1, MCM2, MCM7, DDX1, CD9, TMBIM4, MPHOSPH10, STARD7, METRNL, SYTL2, PSMC5, PCLAF, RAB1A, MRPL14, TFF1, TUBA1B, WWP1,
PRDX6, PSMD14, UBA52, NDUFA12, NBPF20, HSBP1, HSPA8, IFITM3, RPL27, NDUFA13, ZDHHC7, TPD52L1, WAC-AS1, SLC39A6, MYO5C, GAS5, RPL18AP3, SSR2, PCNA, TMEM205, HNRNPAB, NUCLEOLIN, ISG15, DNAJB11, POP7,
ATAD2, H1-2, UXT, SET, PSME1, CKS1B, TUBB, RPN2, RPL34, SRSF2, SLC25A5, CDKN3, RPL29, RPL12, DDX39A, HAT1, CBX1, SRSF9, SYAP1, COMMD4, RAD21, ID2, IFI6, HACD3, TXNIP,
RPL4, EIF4A3, MZT2B, GPNMB, NEU1, NBPF10, VBP1, GID8, IFIT1, PDIA6, CLDN3, KRT19, CEP55, KRT18, RHOA, UBE2S, TK1, RPL7L1, MRPL10, IFI27, SNHG6, IMP3

Down-regulated or lower (278):
ABCG2 ABRACL ACSL3 ACTG1 ACTL6A ACTR3 AHRR AKR1C1 AKR1C3 ALDH1A3 ANXA2 ANXA2P2 ANXA5 APOD APP ARF4 ARPC1B ARPC3 ATOX1 ATP1B1 ATP5F1E ATP6AP1 ATP6V0E1 ATP6V1A ATRAID
AZIN1 BAMBI BASP1 BCAS2 BCAS3 BMI1 BZW2 C18orf32 CAP1 CAV1 CAV2 CBX4 CCNI CD24 CD47 CD55 CD81 CDK2AP1 CDKN1A CDKN2B CHSY1 CIAO2A CIB1 CITED2 CORO1B
COX7A2 CREG1 CS CSTA CYP1A1 CYP1B1 CYP51A1 DBI DHCR7 DKK1 DPM1 DSTN DYNC1I2 DYNLL1 EEF1A1P9 EEF1A2 EEF1B2 EEIG2 EPAS1 FTH1 FTH1P5 FZD6 G6PD GADD45A GCLM
GCSHP5 GLRX2 GMFB GNAS GNB2 GNG10 GOLPH3 GPRC5A GSKIP GSTM3 H3P6 HADHB HIF1A HMGN3 HMGN4 HMOX1 HNRNPA0 HNRNPH1 HSP90AA1 HSPA1A ID3 IDH1 IDI1 IER3 IER5
IGFBP2 INSIG1 IRF2BPL ISOC1 ITGAV ITGB6 ITM2B JUP KDELR1 KLHL5 KRT10 LAMP2 LAPTM4A LDOC1 LITAF LOC100507328 LOC728825 LRP11 LXN MAL2 MARCKSL1 ME1 MFSD1 MGST1 MICU2
MIR1244-3 MIR21 MMADHC MOAP1 MORF4L1 MRPL33 MSMO1 MT-ATP6 MT-ND3 MT-ND4 MYL12A MYL12B NARS1 NDFIP1 NDUFA5 NDUFB5 NDUFS5 NEK7 NFE2L2 NIPSNAP3A NMD3 NOMO2 NQO1 NTN4 OS9
PABPC1 PABPC3 PAIP1 PDCD10 PDLIM1 PEBP1 PFN1 PFN2 PHLDA1 PHLDA2 PKM PLSCR3 PMEPA1 PNPLA8 PNRC1 PPA1 PPDPF PPIC PPP1R15B PPP4C PRDX1 PRDX4 PRKAR1A PRR13 PTP4A1
RAB10 RAB25 RAB5IF RAB6A RAB9A RAMAC RAP2B RASD1 REEP5 RND3 RNF11 RNF149 RPL13AP6 RPL22 RPL24 RPL26 RPL30 RPL39 RPL6 RPL7 RPLP0 RPS13 RPS17 RPS27 RPS27A
RPS27L RPS3A RPS5 RTL8C RTN4 RTRAF S100A10 S100A11 S100A16 S100P S1PR3 SCD SCP2 SDCBP SEC31A SELENOW SEMA3C SEPHS2 SERINC1 SERINC5 SF3B4 SFN SH3BGRL SH3BGRL3 SH3BP5
SH3YL1 SKP1 SLC25A24 SLC25A43 SLC38A2 SLC7A11 SNAI2 SNX3 SPATA2L SPCS1 SPPL2A SRP14 SRP9 SRXN1 SSR4 STXBP3 SUB1 SUCLA2 SUMO2 TATDN1 TAX1BP3 TFPI THOC7 TKT TM9SF2
TMEM123 TMEM14C TMSB4X TNFRSF21 TPT1 TRIM16 TSPAN13 TSPYL1 TUBA1A TXNDC9 TXNRD1 UBB UBE2A UBE2E3 UBL3 UGDH UGT1A4 UQCRQ USP32P2 WSB2 XPOT YTHDF3 YWHAG YWHAQ ZNF217
ZNF286B ZNF706 ZNHIT1

Study: GSE23610
